Gene set: wortmannin-1081
Species: Homo sapiens
Database: Enrichr library Old CMAP
Set type: genes differentially expressed after treatment with a drug or compound
Resource: http://www.broadinstitute.org/cmap/

Up-regulated or higher (100):
- MARCHF2
- ABCG1 (ATP binding cassette subfamily G member 1)
- ABHD2 (abhydrolase domain containing 2, acylglycerol lipase)
- ANKRA2 (ankyrin repeat family A member 2)
- ARRB1 (arrestin beta 1)
- ATXN3 (ataxin 3)
- B4GALNT1 (beta-1,4-N-acetyl-galactosaminyltransferase 1)
- BNIP3L (BCL2 interacting protein 3 like)
- BTD (biotinidase)
- BTG2 (BTG anti-proliferation factor 2)
- CACNA1D (calcium voltage-gated channel subunit alpha1 D)
- CALCOCO1 (calcium binding and coiled-coil domain 1)
- CALHM2 (calcium homeostasis modulator family member 2)
- CCDC28A (coiled-coil domain containing 28A)
- CCNG2 (cyclin G2)
- CCPG1 (cell cycle progression 1)
- CD44 (CD44 molecule (IN blood group))
- CELSR3 (cadherin EGF LAG seven-pass G-type receptor 3)
- COL6A1 (collagen type VI alpha 1 chain)
- COQ8A (coenzyme Q8A)
- CTDSP2 (CTD small phosphatase 2)
- CTNND2 (catenin delta 2)
- CYP20A1 (cytochrome P450 family 20 subfamily A member 1)
- FAM174B (family with sequence similarity 174 member B)
- FOXN3 (forkhead box N3)
- GSTM2 (glutathione S-transferase mu 2)
- GUSBP3 (GUSB pseudogene 3)
- H2AC11 (H2A clustered histone 11)
- HBP1 (HMG-box transcription factor 1)
- HSD17B11 (hydroxysteroid 17-beta dehydrogenase 11)
- HTATIP2 (HIV-1 Tat interactive protein 2)
- IFITM1 (interferon induced transmembrane protein 1)
- ING4 (inhibitor of growth family member 4)
- INSR (insulin receptor)
- IRF2 (interferon regulatory factor 2)
- IRS2 (insulin receptor substrate 2)
- JAG1 (jagged canonical Notch ligand 1)
- KLHL24 (kelch like family member 24)
- KLHL36 (kelch like family member 36)
- LOC92249
- MAP3K14 (mitogen-activated protein kinase kinase kinase 14)
- MARF1 (meiosis regulator and mRNA stability factor 1)
- MEAK7 (MTOR associated protein MEAK7)
- MEIS1 (Meis homeobox 1)
- MINDY1 (MINDY lysine 48 deubiquitinase 1)
- MTHFSD (methenyltetrahydrofolate synthetase domain containing)
- MXD3 (MAX dimerization protein 3)
- MXD4 (MAX dimerization protein 4)
- NBR1 (NBR1 autophagy cargo receptor)
- NDRG1 (N-myc downstream regulated 1)
- NEK1 (NIMA related kinase 1)
- NUMA1 (nuclear mitotic apparatus protein 1)
- OGG1 (8-oxoguanine DNA glycosylase)
- ORAI3 (ORAI calcium release-activated calcium modulator 3)
- PHC1 (polyhomeotic homolog 1)
- PHKB (phosphorylase kinase regulatory subunit beta)
- PINK1 (PTEN induced kinase 1)
- PLPP3 (phospholipid phosphatase 3)
- PLPPR2 (phospholipid phosphatase related 2)
- PLSCR3 (phospholipid scramblase 3)
- PNRC1 (proline rich nuclear receptor coactivator 1)
- POTEKP (POTE ankyrin domain family member K, pseudogene)
- PPP6R2 (protein phosphatase 6 regulatory subunit 2)
- RB1CC1 (RB1 inducible coiled-coil 1)
- RPS2 (ribosomal protein S2)
- RPS6KA5 (ribosomal protein S6 kinase A5)
- SESN1 (sestrin 1)
- SF3A2 (splicing factor 3a subunit 2)
- SIVA1 (SIVA1 apoptosis inducing factor)
- SKIL (SKI like proto-oncogene)
- SLC2A10 (solute carrier family 2 member 10)
- SLC35E2A (solute carrier family 35 member E2A (pseudogene))
- SLC8B1 (solute carrier family 8 member B1)
- SMAD3 (SMAD family member 3)
- SMARCA2 (SWI/SNF related BAF chromatin remodeling complex subunit ATPase 2)
- SMPDL3B (sphingomyelin phosphodiesterase acid like 3B)
- SPG21 (SPG21 abhydrolase domain containing, maspardin)
- STEEP1 (STING1 ER exit protein 1)
- STK16 (serine/threonine kinase 16)
- STON1 (stonin 1)
- SYNJ2 (synaptojanin 2)
- TAF6L (TATA-box binding protein associated factor 6 like)
- TLN2 (talin 2)
- TMT1A (thiol methyltransferase 1A)
- TNKS (tankyrase)
- TNRC6B (trinucleotide repeat containing adaptor 6B)
- TP53I11 (tumor protein p53 inducible protein 11)
- TRIM2 (tripartite motif containing 2)
- TSPAN5 (tetraspanin 5)
- TXNIP (thioredoxin interacting protein)
- UST (uronyl 2-sulfotransferase)
- WDR48 (WD repeat domain 48)
- YLPM1 (YLP motif containing 1)
- YPEL5 (yippee like 5)
- ZC3HAV1 (zinc finger CCCH-type containing, antiviral 1)
- ZNF292 (zinc finger protein 292)
- ZNF324 (zinc finger protein 324)
- ZNF428 (zinc finger protein 428)
- ZNF451 (zinc finger protein 451)
- ZSCAN31 (zinc finger and SCAN domain containing 31)

Down-regulated or lower (100):
SMG9 SIGMAR1 DDIT3 DHRS11 UTP11 RBM42 PUS1 GCH1 MTCL1 PAK1IP1 IFRD1 CTPS1 RPS6KA4 WDR3 METTL1 SLC25A32 EHD4 POLR1G MINDY3 SURF2 LUC7L PRAF2 KCTD5 PPP1R26 APIP
TEX2 MAP9 GCA FAM3C DNM1 PHLDA2 TPST2 NUP58 NOP2 BRMS1 LOC100133109 PGGT1B RPP25 MAD1L1 ANKZF1 MCM10 NR1D2 EHD3 DRC8 ENO2 PCOLCE2 PLCG2 SPHK1 TOLLIP ARHGAP11A
SALL2 ZNF593 SYNJ2BP KLHL21 DNAJC2 NUBPL MBOAT2 CCDC86 TSSC4 PTCD2 RALA CUL1 PAQR4 CTSV ID1 PALS2 BACE1 UTP20 RRS1 ACTR3B DHDDS UBE2S ZNF787 HSPA2 PPIF
ZNF675 TNFRSF12A DDX31 POLR1E DDA1 PIGL CLK1 PPM1E GTF2I RRP1 PHF10 DENND1B CCDC15 GLMN CCS TARS1 ADORA2B METTL16 NDUFAF4 COA7 STIP1 GCC1 FHOD1 ROBO1 ESF1
